Organism: Homo sapiens
Source: CM4AI KOLF21J CRISPRi Gene Perturbation Atlas, Harmonizome

Up-regulated genes (276):
ABCC4 ABCC9 ACTG1 ACTL6B ACTL8 ADAM17 ADGRB2 ADGRF5 ADORA2A AHRR ALOXE3 ALPK2 ANKFN1 APBB3 ARGFX ARHGEF25 ARRB2 ATP1A4 ATXN2L AXDND1 BCO1 BEND5 BNIPL BTN3A3 C1orf202
C3 C9orf43 CALB1 CALHM5 CAMK2A CAPZA2 CARD14 CCDC38 CCDC42 CD109 CD160 CD300A CD40 CD70 CDHR4 CFAP161 CFAP74 CLEC4C CLIC2 CLPSL1 CMC2 CMTM1 CMTM2 CNDP1 CNGA4
CNGB3 CNNM1 CNTNAP3C COL19A1 COL8A2 CORT COX8C CRYAA CRYAB CRYBA1 CTF1 CXCL2 CYB561A3 CYB5R1 DCLK3 DDOST DDX39B DLEC1 DNAJC5G DUSP10 EBF3 EDN3 EFCAB3 ELF1 ELL3
ELOVL3 ENPP6 EPHA10 EQTN ESPNL F2 FAIM2 FAM167A FAM178B FAM90A11 FGFBP3 FLI1 FOLR1 FOXC1 FRMPD1 FSHR FXYD3 GALP GCSAM GDF6 GDPD5 GIPC3 GPR139 GPR153 GPR20
GPR52 GPR78 GPR83 GSTT2B GYPB H4C16 HBQ1 HSPB2 HSPB6 HTR2B IL17B IL17REL INCA1 INO80 IRF7 ISLR ITPRID1 JOSD2 KCNF1 KCNJ4 KCNK13 KCNU1 KIAA1210 KLHL10 KLK7
KRT7 LENG9 LHX2 LIMCH1 LIME1 LMAN1L LOC124904542 LRRC24 LRRC26 MACF1 MAMDC4 MAPK15 MAS1 MEIG1 MESP1 MIMS1 MIXL1 MSC MT1M MT2A MYH7B NAA20 NEIL3 NEK7 NKX6-3
NOL4L NOTCH2NLB NT5E NUDT18 NUP155 NUP54 ODAD1 ODAD4 ONECUT2 OR2AT4 OR8J1 OVCH1 P2RY13 PARVG PCDHA12 PCDHA5 PCDHB14 PCDHGA7 PCDHGB6 PDCD2L PEAK3 PGLYRP2 PIK3C2G PIK3R4 PIK3R6
PIWIL4 PLSCR2 PMEPA1 PNLDC1 PNPLA1 POPDC2 POTEI POTEJ POU2AF1 PPARGC1A PRG2 PRICKLE4 PRPF31 PRSS35 PSMA8 PSMD3 PTP4A1 PVR RAB31 RAB3GAP2 RAD51AP2 RAI2 RAMP3 RANBP3L RASGRF1
RNF17 RNF222 ROPN1L RPA4 RRS1 RTL5 RTP1 SCG3 SCTR SDSL SERPINA5 SERPINB3 SERPINB4 SFTA2 SHISAL2A SIMC1 SIX1 SKIDA1 SLC14A2 SLC17A7 SLC46A2 SLC5A8 SLC9B1 SLCO2B1 SMIM38
SMKR1 SNAP25 SP6 SPAG4 SPDYE17 SPDYE4 SPDYE6 SPHKAP SPMAP2L STOML1 STXBP5 SUDS3 TAMALIN TAPBPL TBATA TBX1 TCF24 TDRD12 TEAD4 TEKT3 TENT2 TLR5 TMEM132D TMEM154 TMEM156
TMEM187 TMEM81 TMTC2 TNFRSF25 TNS1 TP63 TRPC1 TXNDC8 ULBP3 UPB1 VCX3B WAS WFDC9 WNT8A WNT9B XKR3 ZCCHC18 ZFP36L2 ZMYND15 ZNF148 ZNF160 ZNF181 ZNF208 ZNF319 ZNF624
ZNF888

Silenced gene: SNW1
